Gene set: Methyl aminolevulinate (hydrochloride)_H4
Species: Homo sapiens
Database: Harmonizome dataset Tahoe Therapeutics Tahoe 100M Perturbation Atlas
Description: Methyl aminolevulinate (hydrochloride) perturbation in H4 cell line (Tahoe Therapeutics)
Set type: drug perturbation
Association: gene-drug perturbation associations by differential expression of gene following drug perturbation
Measurement: gene expression by RNA-seq

Increased expression (100):
AKAP12, STC1, CALD1, ASPH, FNDC3B, MYH9, CANX, MACF1, MAP4K4, HSP90AB1, CD44, SMAD3, WWTR1, APP, VEGFA, LOXL2, NEDD4L, ERRFI1, AHNAK, GOLGB1, KCNMA1, IGF2BP3, DGKD, PALM2AKAP2, SMURF2,
HIVEP2, SPRED2, SIPA1L1, TRIO, PPFIBP1, PRELID2, MICAL2, ETS1, SAMD4A, ZNF638, ZNF841, SETD5, NPC1, ANO6, VMP1, DOCK5, RASA2, YEATS2, PJA2, RFX8, RARS1, PRRC2C, PMM2, HMGA2, TAF1,
IMMP2L, HDAC9, COL6A3, COPB1, COL5A1, SPRED1, CLTC, EIF4B, ZNF292, EXT1, DSCAM, SMYD3, OSMR, TFPI, WDR26, PHF3, SBF2, CORO1C, METTL15, BNIP3L, ANKRD17, RASA3, LPP, ANKRD11, RAB8B,
HSPA8, SP3, VCL, EEF1A1, MSN, PLOD2, TEAD1, HELZ, NPM1, MYOF, FRMD6, GYS1, HNRNPA2B1, ANKRD28, ATP13A3, AKAP13, YWHAE, PTPN14, CEP95, GOLGA2, PYGL, NFX1, PRRC1, FOXJ3, MARCHF6

Decreased expression (100):
- IGFBP3 (insulin like growth factor binding protein 3)
- HSPA5 (heat shock protein family A (Hsp70) member 5)
- TMSB10 (thymosin beta 10)
- GAPDH (glyceraldehyde-3-phosphate dehydrogenase)
- VIM (vimentin)
- FTL (ferritin light chain)
- FN1 (fibronectin 1)
- NDRG1 (N-myc downstream regulated 1)
- EGR1 (early growth response 1)
- HSP90B1 (heat shock protein 90 beta family member 1)
- ZC3HAV1 (zinc finger CCCH-type containing, antiviral 1)
- HILPDA (hypoxia inducible lipid droplet associated)
- GDF15 (growth differentiation factor 15)
- MDM2 (MDM2 proto-oncogene)
- SLC7A11 (solute carrier family 7 member 11)
- SQSTM1 (sequestosome 1)
- HLA-B (major histocompatibility complex, class I, B)
- PKM (pyruvate kinase M1/2)
- MAP1B (microtubule associated protein 1B)
- LOX (lysyl oxidase)
- PHLDA1 (pleckstrin homology like domain family A member 1)
- POTEF (POTE ankyrin domain family member F)
- ENO2 (enolase 2)
- NALF1 (NALCN channel auxiliary factor 1)
- RPS8 (ribosomal protein S8)
- GNAS (GNAS complex locus)
- SEMA3A (semaphorin 3A)
- JUN (Jun proto-oncogene, AP-1 transcription factor subunit)
- RPS6 (ribosomal protein S6)
- TPM4 (tropomyosin 4)
- TIMP3 (TIMP metallopeptidase inhibitor 3)
- GRB10 (growth factor receptor bound protein 10)
- PTMA (prothymosin alpha)
- GNPDA1 (glucosamine-6-phosphate deaminase 1)
- IGFBP5 (insulin like growth factor binding protein 5)
- LDHA (lactate dehydrogenase A)
- PFN1 (profilin 1)
- SEMA5A (semaphorin 5A)
- HSPA9 (heat shock protein family A (Hsp70) member 9)
- P4HB (prolyl 4-hydroxylase subunit beta)
- MAP1LC3B (microtubule associated protein 1 light chain 3 beta)
- RPLP1 (ribosomal protein lateral stalk subunit P1)
- TIMP1 (TIMP metallopeptidase inhibitor 1)
- NUCKS1 (nuclear casein kinase and cyclin dependent kinase substrate 1)
- NLGN1 (neuroligin 1)
- IGF2 (insulin like growth factor 2)
- IARS1 (isoleucyl-tRNA synthetase 1)
- S100A6 (S100 calcium binding protein A6)
- RPL23 (ribosomal protein L23)
- TOP2A (DNA topoisomerase II alpha)
- HERPUD1 (homocysteine inducible ER protein with ubiquitin like domain 1)
- LMNA (lamin A/C)
- HMGA1 (high mobility group AT-hook 1)
- GARS1 (glycyl-tRNA synthetase 1)
- EDIL3 (EGF like and discoidin domains 3)
- MT1X (metallothionein 1X)
- ADM (adrenomedullin)
- TPI1 (triosephosphate isomerase 1)
- SLC2A1 (solute carrier family 2 member 1)
- WSB1 (WD repeat and SOCS box containing 1)
- CENPF (centromere protein F)
- BSG (basigin (Ok blood group))
- SMC4 (structural maintenance of chromosomes 4)
- WARS1 (tryptophanyl-tRNA synthetase 1)
- HLA-A (major histocompatibility complex, class I, A)
- RPL35A (ribosomal protein L35a)
- ACTG1 (actin gamma 1)
- CYB5R3 (cytochrome b5 reductase 3)
- SLC7A5 (solute carrier family 7 member 5)
- ARL6IP1 (ARL6 interacting reticulophagy regulator 1)
- PCBP2 (poly(rC) binding protein 2)
- VDAC1 (voltage dependent anion channel 1)
- TUBA1B (tubulin alpha 1b)
- FOSL1 (FOS like 1, AP-1 transcription factor subunit)
- RPL27A (ribosomal protein L27a)
- RPS16 (ribosomal protein S16)
- RPL9 (ribosomal protein L9)
- RPL34 (ribosomal protein L34)
- EIF2S2 (eukaryotic translation initiation factor 2 subunit beta)
- RPS13 (ribosomal protein S13)
- PTPRG (protein tyrosine phosphatase receptor type G)
- RPS24 (ribosomal protein S24)
- RPS25 (ribosomal protein S25)
- CKAP4 (cytoskeleton associated protein 4)
- SERBP1 (SERPINE1 mRNA binding protein 1)
- RPL28 (ribosomal protein L28)
- TAGLN2 (transgelin 2)
- RPS20 (ribosomal protein S20)
- CBX3 (chromobox 3)
- CD55 (CD55 molecule (Cromer blood group))
- MYADM (myeloid associated differentiation marker)
- RPS23 (ribosomal protein S23)
- SEC61G (SEC61 translocon subunit gamma)
- MT2A (metallothionein 2A)
- CTSD (cathepsin D)
- ABL2 (ABL proto-oncogene 2, non-receptor tyrosine kinase)
- TUBA1C (tubulin alpha 1c)
- MARCKS (myristoylated alanine rich protein kinase C substrate)
- REV3L (REV3 like, DNA directed polymerase zeta catalytic subunit)
- RPS19 (ribosomal protein S19)
